# CCT-031374

Organism: Homo sapiens
Source: Enrichr library LINCS L1000 Chem Pert Consensus Sigs
Set type: genes differentially expressed after treatment with a drug or compound
Resource: https://maayanlab.cloud/sigcom-lincs/#/Download

Up-regulated or higher (246):
AACS, ACACA, ACAT2, ACBD3, ACSL1, ACSL3, ADA, ADAMTS1, ADH1B, AHNAK, AHNAK2, AKR1A1, ALDH3A2, AMDHD2, ANKRD10, ANXA2, AP1S2, ARHGEF3, ARL4C, ARL8B, ARMCX1, ATP2B4, ATP6V1B2, ATXN1, BAALC,
BHLHE40, BLVRB, CALHM2, CALML5, CAPG, CBLB, CCL13, CCN3, CCNG1, CCNG2, CDC25B, CDK4, CDKN3, CHI3L1, CKS2, CLCN6, CLEC2B, CLN3, CNIH3, COLEC12, COMMD3, CPVL, CRABP2, CRCT1, CRNN,
CRYBG1, CST1, CSTB, CTNS, CTSA, CTSK, CX3CR1, CYP1B1, CYP51A1, DBI, DCLK1, DHCR24, DHCR7, DOK5, DPP4, DPYD, DRAM1, DSG1, DUSP10, DUSP3, DUSP5, EBP, EMP1, EMP3, ENO2,
ERG28, F13A1, FADS1, FADS2, FAM110B, FAM117A, FAP, FASN, FDFT1, FDPS, FGFBP1, FTH1, FTL, GAS1, GATA6, GATM, GBP2, GEM, GLUL, GNPDA1, GPNMB, GSTA4, GUCY1B1, HMGB2, HMGCR,
HMGCS1, HMOX1, HOPX, HPGD, HS1BP3, HS3ST2, HSD17B14, HSD17B7, HTR2B, ID2, IDH1, IDI1, IFI16, IFI30, IL1RN, INSIG1, JADE2, KCNN2, KLHL21, KLK10, KLK11, KLK8, KRT1, KRT14, KRT15,
LBR, LDLR, LEF1, LGALS3, LIPG, LMO4, LPIN1, LRRC32, LSS, LY6D, LY96, LZTFL1, MAB21L2, MAF, MAFB, ME1, MEIS1, MEIS2, MGAT4B, MGST3, MICA, MREG, MSMO1, MVD, MVK,
MYB, MYO1D, NCF2, NDFIP1, NEU1, NHERF1, NNT, NOTCH2, NPC1, NPC2, NRP1, NSDHL, NUPR1, ORAI3, PANK3, PCYT2, PEG10, PEPD, PER3, PGD, PHLDA2, PHYH, PI3, PITX1, PLA2G15,
PLAU, PNPLA3, PPL, PRUNE2, PSMB8, PTN, QPRT, RAB29, RBM47, RDH11, RRAGC, RRAGD, RUNX1, S100A10, S100A14, S100A2, SC5D, SCD, SCEL, SCGB2A2, SDCBP, SERINC5, SERPINB2, SERPINB5, SH3TC1,
SHISAL1, SIGLEC15, SLC17A5, SLC1A3, SLC25A1, SLC2A6, SLC38A6, SLC7A7, SLC7A8, SLURP1, SOX4, SPG21, SPON2, SQLE, SQSTM1, SRD5A1, SREBF1, SREBF2, SRPX, STX3, STX4, SULT1C2, TAGLN2, TDO2, TFPI,
TFRC, TGFBR3, TGM3, TKT, TM4SF1, TM7SF2, TMEM135, TMEM158, TNC, TNFAIP2, TPP1, TPSAB1, TPSB2, TRIB3, TSC22D3, TUBA1A, UAP1L1, VAT1, XYLT1, ZFP36L1, ZMIZ1

Down-regulated or lower (248):
A2M, ABCG1, ABL1, ACSL5, ADAM28, ADGRG2, ADIRF, AKAP9, AKIRIN1, ALOX5AP, AMOTL2, ANKRD11, APBA2, APLP1, AREG, ASAP2, ASRGL1, ATP1A2, AXL, AZGP1, BAG3, BANK1, BBX, BCAS1, BCAS2,
BDNF, BEX1, BIRC2, BIRC3, BNIP3, BTBD3, BTG3, C3, CA2, CADM1, CCL19, CCL20, CCL21, CCL4, CCL5, CCN1, CCN2, CCNE2, CCNH, CD19, CD38, CDC25A, CDC45, CHIC2, CHORDC1,
CIRBP, CITED2, CLC, CNN1, COL2A1, COL4A5, CP, CPE, CPM, CRELD2, CSGALNACT1, CSNK1E, CSRP2, CTSC, CTSW, CXCL13, CXCL14, CYBA, CYCS, CYP24A1, CYTIP, CYTL1, DDX10, DDX18, DDX21,
DEFA4, DKK1, DLC1, DNAJB4, DNAJC6, DST, DUSP1, DUSP6, ECHS1, EGR1, EIF5A, EPCAM, EREG, ERP44, F3, FGA, FHL2, FILIP1L, FKBP11, FOS, FOSB, FYN, GADD45B, GALC, GCC2,
GLRX, GOLGA8A, GPX2, GRAMD2B, GSTM3, GTPBP4, HACD2, HBEGF, HELLS, HERPUD1, HEY1, HSP90B1, HSPA5, HYOU1, ID1, ID3, IDO1, IER2, IER3, IFI6, IFRD1, INHBE, ITM2C, JMJD6, KRR1,
KRT18, KRT7, LANCL2, LAPTM5, LGALS3BP, LIMCH1, MANF, MAP2K6, MBNL1, MBNL2, MED17, MFAP3L, MLLT11, MMP9, MSLN, MT1E, MT1F, MT1M, MUC5AC, MYBL1, MYCBP, MYH10, NEDD9, NOLC1, NPTX2,
NR4A2, NUTF2, ODC1, OGFOD1, OGFOD3, ORM1, OXTR, PARM1, PDE4D, PDIA3, PDIA4, PER2, PFKFB3, PFN2, PLAC8, PLAUR, PLOD2, PNO1, PON2, POU2AF1, PPP2R1B, PRAME, PRKACB, PRPS1, PSMC3IP,
PTCH1, PTGS2, PTP4A1, PTPN1, PTPRCAP, PTS, RANBP6, RELN, RGS5, ROBO1, ROCK2, RRM2, RRN3, RSL1D1, RTN1, S100P, SAT1, SDF2L1, SELENOW, SEMA3C, SERPINA1, SERPINA3, SERPING1, SHCBP1, SIK1,
SLC16A4, SLC35B1, SLC4A4, SLC6A14, SMURF2, SNAPC1, SPATA20, SPINK1, SRGN, SRPK1, SRPRA, SSR3, STAMBP, STC2, STK17A, SURF1, SYNE1, SYNM, TARP, TCN1, TCP1, TENT5C, TESC, TFPI2, TGFA,
THBS1, TMEM176B, TMEM47, TMEM59, TMSB15A, TMX2, TP53I3, TSPAN1, TSPAN13, TSPAN7, TSPYL5, TUFT1, TXNIP, U2SURP, VWF, WFDC1, WFS1, WNT5A, YRDC, ZBTB10, ZCCHC8, ZNF160, ZNF331
